# mexiletine-2364

Organism: Homo sapiens
Source: Harmonizome dataset CMAP Signatures of Differentially Expressed Genes for Small Molecules
Set type: small molecule perturbation
Association: gene-small molecule associations by differential expression of gene following small molecule perturbation
Measurement: gene expression by microarray

Increased expression (99):
ADM, ARHGEF10, ARID5A, ARL4C, ATP2A3, BLVRA, BMP7, CA12, CAP2, CASP10, CCDC85B, CCL27, CD38, CD59, CDH6, CDK13, CDR2L, CELF1, CFLAR, CLCN4, CMAHP, CNGB1, CUL3, DNAH7, DNASE2,
EYA4, FABP3, FBXO31, GABRB2, GALNT2, GAREM1, GDAP1, GJA1, GNB3, GSPT1, HCFC1R1, IGHG1, IL1RN, INPP5D, IRF7, KCNG1, KIAA0753, KRT81, LMF1, LNPEP, MAX, MLLT10, MTMR3, NCR2, NDRG3,
NEDD9, NF2, NPIPB15, NPR2, OGFR, PBXIP1, PCDH12, PDLIM2, PFDN6, PIP, PKNOX1, PKP3, PLSCR3, PMS2P2, PRPF6, PRY, PSEN1, REST, RGS3, RHBDF1, RNF19B, SAA4, SIL1, SLC15A3, SLCO3A1,
SMAD5, SOCS2, SPATA20, SPRR1A, SUGP1, TAF6L, TBX10, TEF, TEX261, TJP1, TLE3, TNFAIP6, TNFRSF13B, TTN, UGCG, USP48, WDR1, WWP2, ZFYVE16, ZNF589, ZNF696, ZNF783, ZNF787, ZNF93

Decreased expression (97):
- PHKG2 (phosphorylase kinase catalytic subunit gamma 2)
- DAAM1 (dishevelled associated activator of morphogenesis 1)
- ZNF701 (zinc finger protein 701)
- TIGD6 (tigger transposable element derived 6)
- CENPB (centromere protein B)
- GNA13 (G protein subunit alpha 13)
- CENPT (centromere protein T)
- CDK6 (cyclin dependent kinase 6)
- WWC3 (WWC family member 3)
- FHIP2B (FHF complex subunit HOOK interacting protein 2B)
- PDE6C (phosphodiesterase 6C)
- CSF1R (colony stimulating factor 1 receptor)
- MILR1 (mast cell immunoglobulin like receptor 1)
- MAGEB2 (MAGE family member B2)
- LOC729164
- KCNMB3 (potassium calcium-activated channel subfamily M regulatory beta subunit 3)
- TSPAN14 (tetraspanin 14)
- LOC100127972
- STIMATE (STIM activating enhancer)
- HIRA (histone cell cycle regulator)
- JUNB (JunB proto-oncogene, AP-1 transcription factor subunit)
- DYNC2I1 (dynein 2 intermediate chain 1)
- CLEC7A (C-type lectin domain containing 7A)
- BIK (BCL2 interacting killer)
- LAIR2 (leukocyte associated immunoglobulin like receptor 2)
- BCL2L2 (BCL2 like 2)
- CPPED1 (calcineurin like phosphoesterase domain containing 1)
- CD74 (CD74 molecule)
- MAN2C1 (mannosidase alpha class 2C member 1)
- TUBGCP5 (tubulin gamma complex component 5)
- ZNF668 (zinc finger protein 668)
- STARD8 (StAR related lipid transfer domain containing 8)
- ZSCAN16 (zinc finger and SCAN domain containing 16)
- RCAN3 (regulator of calcineurin 3)
- CBL (Cbl proto-oncogene)
- ARRB2 (arrestin beta 2)
- BAX (BCL2 associated X, apoptosis regulator)
- SMA4
- MYL5 (myosin light chain 5)
- STK25 (serine/threonine kinase 25)
- ZNF468 (zinc finger protein 468)
- ZNF426 (zinc finger protein 426)
- SIPA1 (signal-induced proliferation-associated 1)
- AVPI1 (arginine vasopressin induced 1)
- PDPR (pyruvate dehydrogenase phosphatase regulatory subunit)
- ZC3H3 (zinc finger CCCH-type containing 3)
- SYNJ2BP (synaptojanin 2 binding protein)
- TMEM212 (transmembrane protein 212)
- DHX57 (DExH-box helicase 57)
- KLF13 (KLF transcription factor 13)
- BBS10 (Bardet-Biedl syndrome 10)
- KDM5C (lysine demethylase 5C)
- ARFGAP1 (ARF GTPase activating protein 1)
- GPR22 (G protein-coupled receptor 22)
- PKD1L1-AS1 (PKD1L1 antisense RNA 1)
- RNF126P1 (ring finger protein 126 pseudogene 1)
- POLR3D (RNA polymerase III subunit D)
- ABCA5 (ATP binding cassette subfamily A member 5)
- ANXA3 (annexin A3)
- GPR65 (G protein-coupled receptor 65)
- CD1D (CD1d molecule)
- CILK1 (ciliogenesis associated kinase 1)
- ASH1L (ASH1 like histone lysine methyltransferase)
- ISG15 (ISG15 ubiquitin like modifier)
- SPOUT1 (SPOUT domain containing methyltransferase 1)
- IRF9 (interferon regulatory factor 9)
- MAP3K2 (mitogen-activated protein kinase kinase kinase 2)
- DBF4B (DBF4B-CDC7 kinase regulatory subunit)
- CHAC1 (ChaC glutathione specific gamma-glutamylcyclotransferase 1)
- TRIM21 (tripartite motif containing 21)
- PLA2G15 (phospholipase A2 group XV)
- SRD5A3 (steroid 5 alpha-reductase 3)
- CCZ1B (CCZ1B vacuolar protein trafficking and biogenesis associated)
- CAPN1 (calpain 1)
- ZNF629 (zinc finger protein 629)
- DSPP (dentin sialophosphoprotein)
- PRMT7 (protein arginine methyltransferase 7)
- GTF3C5 (general transcription factor IIIC subunit 5)
- USP19 (ubiquitin specific peptidase 19)
- ATP8B2 (ATPase phospholipid transporting 8B2)
- RAB5B (RAB5B, member RAS oncogene family)
- VILL (villin like)
- SMG1 (SMG1 nonsense mediated mRNA decay associated PI3K related kinase)
- H1-2 (H1.2 linker histone, cluster member)
- ZNF250 (zinc finger protein 250)
- TIMM50 (translocase of inner mitochondrial membrane 50)
- PNPLA6 (patatin like domain 6, lysophospholipase)
- RFNG (RFNG O-fucosylpeptide 3-beta-N-acetylglucosaminyltransferase)
- DCUN1D2 (defective in cullin neddylation 1 domain containing 2)
- DEF8 (differentially expressed in FDCP 8 homolog)
- GMIP (GEM interacting protein)
- ZDHHC14 (zDHHC palmitoyltransferase 14)
- PSKH1 (protein serine kinase H1)
- TEDC2 (tubulin epsilon and delta complex 2)
- H2BC7 (H2B clustered histone 7)
- DVL1 (dishevelled segment polarity protein 1)
- ATAD5 (ATPase family AAA domain containing 5)
